Organism: Mus musculus
Source: Enrichr library SysMyo Muscle Gene Sets
Set type: genes differentially expressed in disease samples or models against controls
Resource: http://sys-myo.rhcloud.com/

Down-regulated or lower (63):
- Gpc6 (glypican 6)
- Gdap1 (ganglioside-induced differentiation-associated-protein 1)
- Cdh4 (cadherin 4)
- Rhobtb3 (Rho-related BTB domain containing 3)
- Ppm1k (protein phosphatase 1K (PP2C domain containing))
- Phka1 (phosphorylase kinase alpha 1)
- Ube2g1 (ubiquitin-conjugating enzyme E2G 1)
- Sms (spermine synthase)
- Gpcpd1 (glycerophosphocholine phosphodiesterase 1)
- Gm26911 (predicted gene, 26911)
- Xtbd1 (XRN2 binding domain containing 1)
- Ntmt2 (N-terminal Xaa-Pro-Lys N-methyltransferase 2)
- Kcng4 (potassium voltage-gated channel, subfamily G, member 4)
- Tafa4 (TAFA chemokine like family member 4)
- Plekhb2 (pleckstrin homology domain containing B2)
- Gm26740 (predicted gene, 26740)
- Spg11 (SPG11, spatacsin vesicle trafficking associated)
- Slc9a2 (solute carrier family 9 (sodium/hydrogen exchanger), member 2)
- Slc25a25 (solute carrier family 25 (mitochondrial carrier, phosphate carrier), member 25)
- Gadd45g (growth arrest and DNA-damage-inducible 45 gamma)
- Grem1 (gremlin 1, DAN family BMP antagonist)
- Tpx2 (TPX2, microtubule-associated)
- Cul3 (cullin 3)
- Frat2 (frequently rearranged in advanced T cell lymphomas 2)
- Napepld (N-acyl phosphatidylethanolamine phospholipase D)
- Arrdc2 (arrestin domain containing 2)
- Exoc7 (exocyst complex component 7)
- Gm43268
- Aurka (aurora kinase A)
- Aimp2 (aminoacyl tRNA synthetase complex-interacting multifunctional protein 2)
- Sub1 (SUB1 homolog, transcriptional regulator)
- Dglucy (D-glutamate cyclase)
- Gpt2 (glutamic pyruvate transaminase (alanine aminotransferase) 2)
- Slc10a1 (solute carrier family 10 (sodium/bile acid cotransporter family), member 1)
- Gm15050 (predicted gene 15050)
- Dnase1 (deoxyribonuclease I)
- Lonrf1 (LON peptidase N-terminal domain and ring finger 1)
- Bdh1 (3-hydroxybutyrate dehydrogenase, type 1)
- Slc60a1 (solute carrier family 60 member 1)
- Pdp2 (pyruvate dehydrogenase phosphatase catalytic subunit 2)
- Pfkfb3 (6-phosphofructo-2-kinase/fructose-2,6-biphosphatase 3)
- Macir (macrophage immunometabolism regulator)
- Thumpd1 (THUMP domain containing 1)
- Slco3a1 (solute carrier organic anion transporter family, member 3a1)
- Tmem80 (transmembrane protein 80)
- Itpr1 (inositol 1,4,5-trisphosphate receptor 1)
- Sall4 (spalt like transcription factor 4)
- Wdr70 (WD repeat domain 70)
- Usp9x (ubiquitin specific peptidase 9, X chromosome)
- Dach2 (dachshund family transcription factor 2)
- Ddit4 (DNA-damage-inducible transcript 4)
- BC048679 (cDNA sequence BC048679)
- Tlcd3b (TLC domain containing 3B)
- Cog6 (component of oligomeric golgi complex 6)
- Osbpl6 (oxysterol binding protein-like 6)
- Il12a (interleukin 12a)
- Sema3e (sema domain, immunoglobulin domain (Ig), short basic domain, secreted, (semaphorin) 3E)
- Vgll4 (vestigial like family member 4)
- Myo5c (myosin VC)
- Smox (spermine oxidase)
- Hddc3 (HD domain containing 3)
- Smco1 (single-pass membrane protein with coiled-coil domains 1)
- Gm15408 (predicted gene 15408)

Gene list: MGS932 Murine age8wk gastroc mdx Galgt2 overexpression v WT GSE7863
Study: GSE7863
